BRD-K49669041_BX-912_MDAMB231_3_h_3.33_um
Homo sapiens, Harmonizome dataset LINCS L1000 CMAP Signatures of Differentially Expressed Genes for Small Molecules

Set type: small molecule perturbation
Association: gene-small molecule associations by differential expression of gene following small molecule perturbation
Measurement: gene expression by L1000 assay

Increased expression (45):
- 1060P11.3
- ABL1 (ABL proto-oncogene 1, non-receptor tyrosine kinase)
- AEBP1 (AE binding protein 1)
- AGR2 (anterior gradient 2, protein disulphide isomerase family member)
- CIB1 (calcium and integrin binding 1)
- COL1A1 (collagen type I alpha 1 chain)
- COL1A2 (collagen type I alpha 2 chain)
- COL3A1 (collagen type III alpha 1 chain)
- COL6A2 (collagen type VI alpha 2 chain)
- COL6A3 (collagen type VI alpha 3 chain)
- CRELD2 (CRELD disulfide isomerase 2)
- CXCL12 (C-X-C motif chemokine ligand 12)
- DDIT4 (DNA damage inducible transcript 4)
- EIF5A (eukaryotic translation initiation factor 5A)
- ERBB2 (erb-b2 receptor tyrosine kinase 2)
- FBLN1 (fibulin 1)
- FN1 (fibronectin 1)
- GSTA1 (glutathione S-transferase alpha 1)
- HMGCS2 (3-hydroxy-3-methylglutaryl-CoA synthase 2)
- IGFBP2 (insulin like growth factor binding protein 2)
- LXN (latexin)
- MLPH (melanophilin)
- NES (nestin)
- NR4A3 (nuclear receptor subfamily 4 group A member 3)
- PHGDH (phosphoglycerate dehydrogenase)
- POSTN (periostin)
- PPIB (peptidylprolyl isomerase B)
- PYCARD (PYD and CARD domain containing)
- RARRES1 (retinoic acid receptor responder 1)
- ROBO1 (roundabout guidance receptor 1)
- RPL37A (ribosomal protein L37a)
- SCGB1D2 (secretoglobin family 1D member 2)
- SCGB2A2 (secretoglobin family 2A member 2)
- SELENBP1 (selenium binding protein 1)
- SERPINF1 (serpin family F member 1)
- SFRP4 (secreted frizzled related protein 4)
- SGK1 (serum/glucocorticoid regulated kinase 1)
- STC1 (stanniocalcin 1)
- TAGLN (transgelin)
- TFF3 (trefoil factor 3)
- TGFBR2 (transforming growth factor beta receptor 2)
- THAP11 (THAP domain containing 11)
- TSC22D3 (TSC22 domain family member 3)
- TSPAN8 (tetraspanin 8)
- UGDH (UDP-glucose 6-dehydrogenase)

Decreased expression (29):
ALOX5, APLP2, CADM1, CD9, CPM, CTBP1, EEF1A2, EHD3, EMX2, F2RL1, GLRB, GRIA2, GSDME, IKZF1, KDM5D, MERTK, MET, MMP1, MMP7, MSLN, NMU, OXTR, PICALM, PIP5K1B, PNMA8A,
PRPF4, PTGER4, RBBP8, RBM34
